d-serine 71077 rat GSE10748 sample 3387
Rattus norvegicus, Enrichr library Drug Perturbations from GEO

Study: GSE10748
Set type: genes differentially expressed after treatment with a drug or compound
Resource: http://www.ncbi.nlm.nih.gov/geo/

Up-regulated or higher (411):
Zer1 Atp6v1b2 Bbln Pfn2 Nrsn1 Prkar1b Rap1gap2 Idh3g Uqcrh Cnbp Fxyd6 Rpl10a Cox5b Qdpr Gpi Pfkp Rps7 Eef1g Rab3a Prepl Synpr Uqcrc2 Hnrnpk Eno1 Hnrnpr
Tspyl4 Bmerb1 Cdc50a Gapdh Rbbp7 Selenof Ywhae Rplp0 Tmsb10 Tmem14a Snrpn Mdh2 Myl6 Rps14 Apoe Arpp19 Rapgef2 Dclk1 Rack1 Ppp1ca Atp6v0d1 Rpl15 Uqcrfs1 Dctn3 Aldoc
Rabac1 Rps4x Spcs2 Uchl1 Slc25a22 Vdac2 Ndufa8 Arpc2 Gnai1 Hnrnpa0 Pde2a Faim2 Napa Atp5f1d Pja1 Arl6ip5 Ppia Mrpl55 Gabarapl1 Plcxd3 Pebp1 Morf4l2 Prps1 Foxg1 Sdhc
Nedd8 Mrpl3 Rnf14 Sub1 Rab2a Prpf8 Serpini1 Psmd6 Crip2 Dnm1 Svop Stmn2 Rps15a Cox8a Rnasek Eif5a Fam171b Rnf4 Cdhr1 Psma5 Scg5 Rpl9 Ywhaq Arf1 Cacng3
Clta Rps5 Tomm20 Dnm1l Ptgds Ntsr2 Ndufb10 Zfp706 Eif4h Trim2 Eef1b2 Skp1 Chchd2 Eif3e Rtn3 Rgs4 Sdcbp Meis2 Atp6v1a Prkacb Bsg Ctsd Maged1 Hnrnpa3 Mgst3
Thy1 Snca Saraf Prdx2 Psma6 Vps28 Vps35 Rpl8 Psmb2 Tomm70 Nsf Stxbp1 Atp5f1a Eif3f Ube2d3 Dazap2 Coxfa4 Rpl7 Sdha Ndufs3 Msmo1 Psmc2 Gucy1b1 Cox7c LOC363306
Atp5mg Hspd1 Prdx5 Morf4l1 Glrx5 Map2k1 Ctxn1 Nsg2 Atp5pd Atp5f1c H3f3b Spcs1 Hpcal4 Rab6b Cplx1 Rpl17 Zcchc18 Slc25a4 PMF31 Tspan3 Arpc5 Sst Pin1 Rpl12 Pcmt1
Slc25a3 Cyc1 Rps2 Eps15 Tecr Ap2b1 Ociad1 Stub1 Pdhb Hacd3 Eif4g2-ps1 Eif4g2 Pafah1b1 Ociad2 Ap1s1 Itpr1 Gnb5 Stmn1 Gps1 Scoc Hsbp1 Epdr1 Tmx4 Park7 Arf3 Cox4i1
Atp6ap1 Mif Apc2 Rpl3 Cpne6 Pgrmc1 Baalc Rps3 Rps26 Tmem59 Dynll1 Dctn1 Nop10 Dtd1 Amph Tpi1 Brinp1 Map1lc3b Rpl14 Selenop Cycs Arl1 Atxn10 Bnip3 Laptm4a
Polr2m Atp6v1g2 Cdc37 Pkm Zcchc12 Ppp2r1a Rpl7a Eef1a2 Psmb7 Rpl29 Csnk2b Gstm5 Atp6v0c Psap Tusc3 Isca1 Dnajc5 Caly Tspan7 Atp6v1f Pgam1 Slc25a11 Rps29 Ndufb6 Slc17a7
Rac1 Id2 Pgk1 Ndn Cops6 Sdhb Dld Vdac3 Tagln3 Ndufv2 Slc25a5 Esd Itm2c Rtn4 Crym Syn2 Eif4a1 Fam8a1 Cyfip2 Gabarapl2 Slc1a3 Atp6v0b Resp18 Cck Stmn3
Ndufb11 Atp5pb Gpx4 Gabra1 Cox6a1 Ets2 Plekhb2 Ube2v1 Hadhb Rps23 Cfl1 Rpl18a Atp5mc2 Ghitm Cap1 Pcsk1n Psmb4 Astn1 Ap2m1 Ran Cops4 Rps6 Gprasp1 Mrps25 Dync1i1
Trappc1 Mmd2 Rpl4 Dhx15 Cmas Srsf5 Glul S100b Ccn3 Rps2-ps42 Rab6a Calm2 Fau Ppp2cb Cap2 Prnp Dstn Rnf227 Add1 Stmn4 Zwint Gng10 Ankrd46 Oaz1 Psmb1
Rpl41 Ndrg4 Syt1 Zfr Tmem59l Psmc5 Snu13 Oaz2 Sdhd Sumo1 G3bp2 Ldha Atp5f1b Glud1 Gdi2 Cst3 Fkbp1a Gda Ypel5 Snap91 Mtch1 H2az1 Vdac1 Atp6v1e1 Mapk9
Cacna2d3 LOC501091 Vps41 Atp5mc3 Actg1 Coro2b Selenow Mmd Tmbim6 Hmgn2 Rasgrp1 Cd47 Gad1 Tyro3 Sod1 Sumo2 Ctsb Ppa1 Ube2l3 Atp6v1c1 Rab11fip4 Aars1 Rapgef5 Cox5a Syn1
Fez1 Nckap1 Ppme1 Rpl10 Scg3 Capza2 Enc1 Rps11 Hectd4 Rps27a Map1b Ywhaz Wfs1 Btg1 Clu Slc6a15 Efhd2 Rpl6 LOC678880 Akr1a1 Rpl11 Atp6v0e2 Smim7 Rps16 Eef1a1
Nap1l5 Mdh1 Bcat1 Tuba1c Rpl18 Ncald Atp5mc1 Syngr3 Got1 Sgk1

Down-regulated or lower (189):
Atp5f1e Cldn11 Mobp Clk1 Grm3 Gpm6a Nrxn1 Rpl27a Rps21 Ddx6 Rapgef4 mt-Cytb Fa2h Eno2 Gpr88 Hsp90aa1 Cfap20dc Map1lc3a Abi2 Nucleolin Aplp1 Rbfox3 Mbp Ptp4a1 Nptx1
Lingo1 Bcas1 Ina Rpl13a LOC100363838 Rps8 Slc12a2 Ywhag Hcfc1 Plekhb1 Gnb1 Qki Atrnl1 Ostm1 Set Sv2b Serinc1 Atp1a2 Hbbl1 LOC100912093 Slc17a6 Rpl26 Rpl28 Ndufs2 mt-Nd2
LOC257642 Calm1 G6pd Gnas Rps19 Nptn Rpl23a Evi2a Cttnbp2 Lpar1 Vim Atp2b1 Zdhhc20 Tf Eid1 Negr1 Alcam Tspan2 Ndufs5 mt-Co2 Snhg11 Itih3 Plp1 Sox2 Strn3
Gsn Map1a Kmt2e Tpt1 Ndufb9 Ndufa1 Cplx2 Snap25 Clcn3 Sparcl1 Rpl31 Ctnnd2 Rbm39 Rpl32 mt-Co1 Enpp2 Cdh22 Ppp3ca Ptprd Hspa8 Pcbp2 Smim30l1 Lamp2 Rpl37a-ps12 Kras
Ccni Camk2a Nat8l Rnf44 Ubc Zmiz2 Zfp106 Rpl38 Cox17 Hbb-b1 Slc24a2 Rexo2 Scn1a Septin4 Oxr1 Gpr37 Mef2c Gfap Chn1 Cpe Tubb2a Ndrg2 Trak2 Tcf4 Tuba4a
Ttyh1 Phactr1 Serbp1 Sfxn5 Thsd7a Wasf1 Nefm Brsk1 Tubb4a mt-Nd1 Slc22a17 Sf3b1 Mog Tma7 Reep5 Rps18 Grina Gpm6b Csde1 Atp1b1 Nefh Znfx1 Slc38a2 Pcp4 Ttr
Srrm2 Meg3 Ndufb3 Rpl37 Csrp1 HBA1 Dbndd2 Gria2 Mal Cox7b Cnp Ttll7 Usp33 mt-Nd3 Tmsb4x Mag Scn4b Rbfox1 Apod Ubn2 Pcdh9 Nxf1 Camk2b Coch Wscd1
Camk2n1 Olig1 Ubb Pja2 Camta1 Hnrnpu Olfm1 Hnrnpl Ca2 Rpl30 Ybx1 Pde10a Ndufb1 Opalin
